WARS2
Homo sapiens, CM4AI KOLF21J CRISPRi Gene Perturbation Atlas, Harmonizome

Up-regulated genes (224):
AADACL3, ABO, ADAD2, ADAMTS14, ADCY4, ADGRA1, ADGRE1, ADGRE3, ADHFE1, ADIPOQ, AGBL2, AGR2, AHRR, AKR1B15, AKR1C2, ALPL, ANKRD40CL, ANKRD63, ANXA1, ANXA10, AP2M1, AP3S2, APOA5, APOBEC3H, AQP7,
ARHGDIB, ATP2B3, BIN2, BSND, BTG4, C10orf90, C15orf62, C17orf114, C1orf141, C1QL4, C1QTNF9B, C3orf22, C6orf118, C9orf152, CAMK2A, CAVIN3, CBLN1, CCDC83, CCL5, CCNB3, CCR3, CD160, CD8A, CD8B2, CELA3B,
CFAP184, CHST5, CLCN7, CLEC18A, CLIC2, CLTCL1, CMTM5, CPLX3, CPLX4, CPZ, CSNK2A2IP, CST11, CXCL1, CXCL5, DBX2, DHRS9, DLL1, DUOX2, DYNAP, DYTN, ERAS, FAIM2, FAM180B, FBN2, FMO2,
FMR1NB, FOXN4, G6PC1, GC, GDF6, GGT1, GH2, GLT6D1, GLYAT, GNGT2, GPR137B, GPR20, GPR21, GRIN1, GRIN2C, GRM3, GSTA1, HERC4, HGD, HHIPL2, HHLA2, HLA-E, HOATZ, HOOK1, IL22RA1,
IL40, IRX5, ITGB6, ITGB7, KCNJ9, KLF4, KLHL21, KRTAP10-6, LIPH, LMNTD1, LOC124900192, LORICRIN, LRRK2, MAB21L4, MAEL, MAG, MAGI1, MAGOHB, MCF2L2, MCM9, MED19, MILR1, MPDZ, MPL, MROH6,
MRPL39, MS4A7, MSI2, MTNR1B, NCAN, NCOA3, NFILZ, NKX6-2, NLRP14, NPAP1, NPFFR1, NT5DC4, NXPH3, OCSTAMP, OR1B1, OR51I2, OVGP1, PACS2, PCDHB1, PCDHGB4, PCGF5, PDCD1, PER1, PF4V1, PI16,
PIGZ, PKIB, PLA2G12B, PLG, PNOC, PRR18, PRSS21, PRSS22, PRSS38, PSTPIP1, PTGDR, PTGFR, PTGIR, PUS1, PVRIG, RAB40A, RAD21L1, RASL10A, RCC1, REN, RNASE6, RPL11, RSPH4A, RTBDN, SAXO5,
SEMA6A, SERPINA1, SERPINB3, SHISA7, SHISA8, SLC26A1, SLC30A10, SLC46A3, SMIM36, SPAG8, SPAM1, SPATS1, STX11, SVOP, SYNE1, SYT14, TACO1, TAS2R5, TBC1D3, TBXT, TEX29, TF, TGM3, TMCO2, TMEM132E,
TMEM238L, TMEM39A, TMEM60, TMEM71, TPH1, TRIM55, TRPC5OS, TRPM5, TWIST1, UBE3C, UCMA, UFSP2, UNC45B, UNC93A, VIT, VPREB3, VSTM1, WNT16, ZBTB16, ZCCHC7, ZNF593OS, ZNF683, ZNF880, ZNFX1
